# Epirubicin (hydrochloride)_H4

Organism: Homo sapiens
Source: Harmonizome dataset Tahoe Therapeutics Tahoe 100M Perturbation Atlas
Set type: drug perturbation
Association: gene-drug perturbation associations by differential expression of gene following drug perturbation
Measurement: gene expression by RNA-seq

Epirubicin (hydrochloride) perturbation in H4 cell line (Tahoe Therapeutics)

Increased expression (100):
- FTL (ferritin light chain)
- GAPDH (glyceraldehyde-3-phosphate dehydrogenase)
- RPS2 (ribosomal protein S2)
- YBX1 (Y-box binding protein 1)
- HSP90AB1 (heat shock protein 90 alpha family class B member 1)
- FTH1 (ferritin heavy chain 1)
- GOLGA4 (golgin A4)
- RPS6 (ribosomal protein S6)
- GDF15 (growth differentiation factor 15)
- TPI1 (triosephosphate isomerase 1)
- STC1 (stanniocalcin 1)
- BAZ2A (bromodomain adjacent to zinc finger domain 2A)
- YBX3 (Y-box binding protein 3)
- SFXN1 (sideroflexin 1)
- SMAD3 (SMAD family member 3)
- RAI1 (retinoic acid induced 1)
- PGAM4 (phosphoglycerate mutase family member 4)
- EGR1 (early growth response 1)
- TUBA1B (tubulin alpha 1b)
- RARS1 (arginyl-tRNA synthetase 1)
- SLC7A5 (solute carrier family 7 member 5)
- DDIT4 (DNA damage inducible transcript 4)
- FNBP1 (formin binding protein 1)
- EIF1 (eukaryotic translation initiation factor 1)
- VEGFC (vascular endothelial growth factor C)
- AP3B1 (adaptor related protein complex 3 subunit beta 1)
- RNF24 (ring finger protein 24)
- BNIP3 (BCL2 interacting protein 3)
- RPL36 (ribosomal protein L36)
- DEPP1 (DEPP autophagy regulator 1)
- RPL32 (ribosomal protein L32)
- AKAP9 (A-kinase anchoring protein 9)
- RPS19 (ribosomal protein S19)
- RPL35 (ribosomal protein L35)
- UBE2S (ubiquitin conjugating enzyme E2 S)
- HMGN2 (high mobility group nucleosomal binding domain 2)
- NFE2L1 (NFE2 like bZIP transcription factor 1)
- ETS1 (ETS proto-oncogene 1, transcription factor)
- HSPA8 (heat shock protein family A (Hsp70) member 8)
- AKAP17A (A-kinase anchoring protein 17A)
- RPS4X (ribosomal protein S4 X-linked)
- HSPD1 (heat shock protein family D (Hsp60) member 1)
- RPL4 (ribosomal protein L4)
- SYAP1 (synapse associated protein 1)
- LMNA (lamin A/C)
- MXI1 (MAX interactor 1, dimerization protein)
- AHCYL1 (adenosylhomocysteinase like 1)
- FAM13A (family with sequence similarity 13 member A)
- GOLGA2 (golgin A2)
- PHF21A (PHD finger protein 21A)
- RPL8 (ribosomal protein L8)
- GNAS (GNAS complex locus)
- LGALS1 (galectin 1)
- ZNF106 (zinc finger protein 106)
- MYADM (myeloid associated differentiation marker)
- CLU (clusterin)
- RPL28 (ribosomal protein L28)
- UBE2C (ubiquitin conjugating enzyme E2 C)
- FAM114A1 (family with sequence similarity 114 member A1)
- GOLT1B (golgi transport 1B)
- TLN1 (talin 1)
- PRRC1 (proline rich coiled-coil 1)
- CCDC14 (coiled-coil domain containing 14)
- MT1X (metallothionein 1X)
- GNAI2 (G protein subunit alpha i2)
- TRIM24 (tripartite motif containing 24)
- SPRED2 (sprouty related EVH1 domain containing 2)
- AXL (AXL receptor tyrosine kinase)
- PFN1 (profilin 1)
- EPAS1 (endothelial PAS domain protein 1)
- KDELR1 (KDEL endoplasmic reticulum protein retention receptor 1)
- ARL6IP1 (ARL6 interacting reticulophagy regulator 1)
- TNFRSF10B (TNF receptor superfamily member 10b)
- CD99 (CD99 molecule (Xg blood group))
- DCAF6 (DDB1 and CUL4 associated factor 6)
- RSRC2 (arginine and serine rich coiled-coil 2)
- ST3GAL2 (ST3 beta-galactoside alpha-2,3-sialyltransferase 2)
- CREBBP (CREB binding lysine acetyltransferase)
- RACK1 (receptor for activated C kinase 1)
- SERPINH1 (serpin family H member 1)
- SMAP2 (small ArfGAP2)
- CDK19 (cyclin dependent kinase 19)
- ARF1 (ARF GTPase 1)
- IFT25 (intraflagellar transport 25)
- MBTPS1 (membrane bound transcription factor peptidase, site 1)
- DLGAP5 (DLG associated protein 5)
- EIF3I (eukaryotic translation initiation factor 3 subunit I)
- TMF1 (TATA element modulatory factor 1)
- SMC5 (structural maintenance of chromosomes 5)
- CADM1 (cell adhesion molecule 1)
- BCL9L (BCL9 like)
- RAB13 (RAB13, member RAS oncogene family)
- EIF4H (eukaryotic translation initiation factor 4H)
- PRPF40A (pre-mRNA processing factor 40A)
- TMSB4X (thymosin beta 4 X-linked)
- CCNL1 (cyclin L1)
- RPL18 (ribosomal protein L18)
- ITGA5 (integrin subunit alpha 5)
- ELL (elongation factor for RNA polymerase II)
- SERF2 (small EDRK-rich factor 2)

Decreased expression (100):
IGFBP3 HSP90B1 NALF1 HLA-B COL6A3 CXCL8 VIM HSPA5 CD44 TMSB10 FN1 B2M HNRNPA2B1 EXT1 P4HB AHNAK TPM4 FNDC3B ZC3HAV1 GRB10 PKM UBC ZSWIM6 PDE4D WSB1
RPL23 TPT1 PDIA3 TRIO PTK2 TGFBI IGF2 GFPT1 LDHA CANX CALR KYNU RABGEF1 MKLN1 SDK1 RPS27A LRRFIP1 BPTF NFE2L2 ENO1 GBE1 VCL RERE SEMA3A HDAC9
POTEF HIP1 ACTG1 ASPH GLIS3 APP HLA-A USP34 IFIT2 P4HA1 INTS6 IGF2BP3 FBXO11 ENO2 IQCJ-SCHIP1 IFIT3 USP9X SRP54 GSK3B RAB1A ERO1A MBD5 PDIA6 AGAP1 BMPR2
RPL37A DIAPH2 RUNX1 PGK1 SPARC NAV1 HYCC1 CALD1 LARP1B CLIC4 RNF216 ATRX SMC4 COPA CTNNA1 CLMP PDLIM5 WARS1 LMAN1 RPL19 MYH9 SERPINE1 ADM HIVEP2 KCNMA1
